Set: DDB2
Organism: Homo sapiens
Source: Harmonizome dataset CM4AI KOLF21J CRISPRi Gene Perturbation Atlas
Set type: gene perturbation
Association: gene-gene perturbation associations by differential expression of gene A following perturbation of gene B
Measurement: gene expression by RNA-seq
damage-specific DNA binding protein 2, 48kDa. This gene encodes a protein that is necessary for the repair of ultraviolet light-damaged DNA. This protein is the smaller subunit of a heterodimeric protein complex that participates in nucleotide excision repair, and this complex mediates the ubiquitylation of histones H3 and H4, which facilitates the cellular response to DNA damage. This subunit appears to be required for DNA binding. Mutations in this gene cause xeroderma pigmentosum complementation group E, a recessive disease that is characterized by an increased sensitivity to UV light and a high predisposition for skin cancer development, in some cases accompanied by neurological abnormalities. Two transcript variants encoding different isoforms have been found for this gene. [provided by RefSeq, Jul 2014] (NCBI Entrez Gene Database, 1643)

Increased expression (236):
SLC37A2, ZFP92, DOK2, CELA2A, NPIPB8, CHRFAM7A, SPAG6, TICAM1, ANXA10, NXPH4, KIF12, ANKRD30A, AZGP1, RBP4, LEP, TLDC2, ZC3H12D, CTSF, SPATS1, KIF1C-AS1, ADAMTSL4-AS2, ANKS4B, ADTRP, PDZD9, LY6S,
PNMA5, CNTNAP4, EHD4, LOC122526780, MDFIC2, CYP2E1, PLIN4, DSG1, ELAVL4, FPR3, TBX21, USH1G, SLC22A14, NTRK1, HEATR9, OR4F17, PEAK3, IL6ST-DT, RPS6KA6, CD68, CRX, CPB2, NUDT18, PNOC, MUC22,
TREML1, BFSP2, CACNG1, POSTN, CXorf65, TMEM177, GJB4, AADACL4, COXFA4L3, LRRC55, PTH2, XCL1, MS4A3, IL2RG, H2AC1, PLG, IQCF3, WDR64, PROZ, ASB9, ASB4, SRPK3, GIPC3, TBX10, ZNF705D,
C1QTNF9B, ALDOB, AVPR1A, ST6GALNAC1, PROP1, SUCLG2, PNLIPRP2, MYH8, SPATA31C2, CEACAM6, APOBEC3H, HTR3C, KL, CSAG3, C7orf57, H2BC3, SPDYC, C1QL2, SLAMF6, MIP, SLC45A2, GZMM, MSX1, DEPP1, GTSF1,
TUBA4B, ROPN1, PNMA8B, LRRC72, TAS1R1, ABHD15, IL1R2, CAPN8, PPM1B, CBLN2, TAS2R19, LAMP5, LRTM2, EHF, SERPINB11, KLHL1, C11orf97, IL21R, PBK, SPINK9, PAGE4, SARM1, C2CD4B, EDN3, TCEA3,
MLC1, MMP2, FUT3, CROCC2, LPAR5, UBQLNL, AGO1, PRSS54, FCN3, ENDOU, KCNK7, VWA7, DNTT, IDI2, NCR3, CD27, DCT, PLA2G2A, CCNA1, GBX1, PPP1R27, CLEC18A, TTC24, EVI2A, SLC6A20,
CTSS, COMP, SEC14L3, RGCC, PHOX2A, TTC16, TEX12, KLK3, ASTL, PRR33, DMRT3, DMRT1, SIDT1, PRG2, HMX3, NMUR2, TDO2, FARSA, LOC102724877, FOXG1, ABRA, EPHB3, POPDC2, NEUROD4, SOST,
SPINT4, NPC1L1, SIAE, TGM1, PRDM13, POU5F2, PSG11, AVP, MYO1G, CPLX1, MYO1A, SHISA3, RP1, MST1R, CLCN5, ASGR2, D2HGDH, CYGB, NBEA, GLB1L2, PLCB1, KAT2A, NME3, SHQ1, NIPSNAP3B,
PTGES3L, EIF2S3, NKIRAS1, NAXD, DEPDC4, TMEM80, ANK2, PTPRN2, RASAL2, TPRN, RNF168, TAX1BP1, PLPPR4, GGNBP2, HEATR6, U2AF1, SLFNL1, CENPC, FAM117B, UBE2Z, GID8, SPSB4, POLB, LRRTM3, IFT80,
MGAT4A, RGS9, GPAM, ZNF28, PHAF1, H2AC21, WNT9A, SAXO6, SYT2, POLR2K, COIL

Decreased expression (112):
CDNF HMX2 TLE2 APOB JPH2 WASL GHRHR SFRP5 COPS4 EPHA5 TINCR TGFB1 DNAJB7 BTN1A1 JOSD2 SLC28A3 LBHD1 BHLHE40 OR2A7 GPRC5A MBLAC1 SLC25A41 UVRAG GJB5 WAS
MAGED4 CYSRT1 TMEM176B ACVRL1 SLC15A5 SLC35D3 PCDHB10 SULT1A3 REP15 MAGIX CHST13 RAB36 AKR7A3 FLRT3 SYT5 ANGPTL8 LHFPL7 EDN1 BBS5 IGFBP3 CD79A PLET1 CYP3A4 S1PR1 RRH
SELENOH PPP1R9A SMOX CLSPN PPA1 RABEP2 CFAP90 BBLN CEACAM1 POLR2E ZNF397 ITGA2 GTPBP3 PDZD11 RNF121 DDB2 YBX2 SLC4A7 TTYH2 CPNE9 EIF5B ACTB CCDC192 SNCB MSH5
MVP SEC14L6 CARD14 POLR2J2 OTX2 HEATR3 GFRA1 USP30 ID2 COMMD4 IL18BP NF1 P4HA2 NCF2 GADD45A CHMP4C ZNF266 IL17D APLF POLG2 BCL2L2 SYN2 RNF40 ERVMER34-1 DYNLT1
BIK NDUFS5 GALNT11 GABRE PRSS3 WSCD1 PNPLA7 RHBG GPANK1 TMEM154 ST6GAL1 UBXN4
